Organism: Homo sapiens
Source: BioGRID ORCS
Library: CP1658 custom Cas9-CRISPR KO library (Rebendenne, 2022) (CRISPRn, knockout, Cas9)
Format: Pool, positive and negative selection
Genes scored: 607
Analysis: Log2 Fold Change (L2FC)
Hit criterion: Score.1 (Z-score) > 1.96 OR Score.1 (Z-score) < -1.96
Study: Rebendenne A (2022), PMID 35879413

Hits (129):
- SNX27 (sorting nexin 27): Z-score 8.78
- ATP6V0C (ATPase H+ transporting V0 subunit c): Z-score 8.25
- CTSL (cathepsin L): Z-score 7.42
- PRDM4 (PR/SET domain 4): Z-score 7.17
- NPC1 (NPC intracellular cholesterol transporter 1): Z-score 7.13
- ACE2 (angiotensin converting enzyme 2): Z-score 7.11
- ATP6V1B2 (ATPase H+ transporting V1 subunit B2): Z-score 7.11
- VPS29 (VPS29 retromer complex component): Z-score 6.91
- ATP6V0B (ATPase H+ transporting V0 subunit b): Z-score 6.87
- ATP6V1D (ATPase H+ transporting V1 subunit D): Z-score 6.79
- WDR81 (WD repeat domain 81): Z-score 6.69
- ATP6AP1 (ATPase H+ transporting accessory protein 1): Z-score 6.49
- VPS35 (VPS35 retromer complex component): Z-score 6.27
- ATP6AP2 (ATPase H+ transporting accessory protein 2): Z-score 6.07
- VAC14 (VAC14 component of PIKFYVE complex): Z-score 6.03
- ATP6V1C1 (ATPase H+ transporting V1 subunit C1): Z-score 5.71
- RMC1 (regulator of MON1-CCZ1): Z-score 5.64
- ATP6V1H (ATPase H+ transporting V1 subunit H): Z-score 5.62
- WDR7 (WD repeat domain 7): Z-score 5.53
- MEN1 (menin 1): Z-score 5.51
- ATP6V0D1 (ATPase H+ transporting V0 subunit d1): Z-score 5.48
- WDR91 (WD repeat domain 91): Z-score 5.12
- ATP6V1G1 (ATPase H+ transporting V1 subunit G1): Z-score 5.03
- GNPTAB (N-acetylglucosamine-1-phosphate transferase subunits alpha and beta): Z-score 4.61
- HSPA5 (heat shock protein family A (Hsp70) member 5): Z-score 4.57
- VMA12 (vacuolar ATPase assembly factor VMA12): Z-score 4.34
- CCDC22 (CCC complex scaffolding subunit CCDC22): Z-score 4.26
- COMMD8 (COMM domain containing 8): Z-score 4.21
- CCDC93 (CCC complex scaffolding subunit CCDC93): Z-score 4.09
- PSIP1 (PC4 and SRSF1 interacting protein 1): Z-score 3.95
- DPF2 (double PHD fingers 2): Z-score 3.7
- RAB7A (RAB7A, member RAS oncogene family): Z-score 3.62
- WASHC4 (WASH complex subunit 4): Z-score 3.6
- FBXW7 (F-box and WD repeat domain containing 7): Z-score 3.12
- COMMD4 (COMM domain containing 4): Z-score 3.12
- COMMD2 (COMM domain containing 2): Z-score 2.96
- WASHC5 (WASH complex subunit 5): Z-score 2.84
- VPS26A (VPS26 retromer complex component A): Z-score 2.72
- VPS35L (VPS35 endosomal protein sorting factor like): Z-score 2.68
- ASCC3 (activating signal cointegrator 1 complex subunit 3): Z-score 2.62
- ONE_INTERGENIC_SITE_14: Z-score 2.59
- SMARCB1 (SWI/SNF related BAF chromatin remodeling complex subunit B1): Z-score 2.57
- SLC35B2 (solute carrier family 35 member B2): Z-score 2.56
- CREBBP (CREB binding lysine acetyltransferase): Z-score 2.41
- B3GAT3 (beta-1,3-glucuronyltransferase 3): Z-score 2.36
- RAB2A (RAB2A, member RAS oncogene family): Z-score 2.25
- ONE_INTERGENIC_SITE_21: Z-score 2.19
- KXD1 (KxDL motif containing 1): Z-score 2.18
- COMMD10 (COMM domain containing 10): Z-score 2.16
- LYSET (lysosomal enzyme trafficking factor): Z-score 2.15
- VPS39 (VPS39 subunit of HOPS complex): Z-score 2.1
- ONE_INTERGENIC_SITE_46: Z-score 2.1
- KDM4A (lysine demethylase 4A): Z-score 2.07
- ONE_INTERGENIC_SITE_22: Z-score 2.03
- RBMX (RNA binding motif protein X-linked): Z-score 2
- ONE_INTERGENIC_SITE_5: Z-score 1.98
- ONE_INTERGENIC_SITE_41: Z-score 1.96
- ONE_INTERGENIC_SITE_7: Z-score 1.96
- TRNT1 (tRNA nucleotidyl transferase 1): Z-score -2.04
- EMSY (EMSY transcriptional repressor, BRCA2 interacting): Z-score -2.08
- RGP1 (RGP1 partner of RAB6A GEF complex): Z-score -2.11
- PHF6 (PHD finger protein 6): Z-score -2.12
- EIPR1 (EARP complex and GARP complex interacting protein 1): Z-score -2.13
- CDK9 (cyclin dependent kinase 9): Z-score -2.14
- COMMD7 (COMM domain containing 7): Z-score -2.15
- PIGL (phosphatidylinositol glycan anchor biosynthesis class L): Z-score -2.15
- HIRA (histone cell cycle regulator): Z-score -2.22
- CNOT1 (CCR4-NOT transcription complex subunit 1): Z-score -2.24
- TADA1 (transcriptional adaptor 1): Z-score -2.26
- TADA2B (transcriptional adaptor 2B): Z-score -2.29
- SNUPN (snurportin 1): Z-score -2.3
- SEC22B (SEC22 homolog B, vesicle trafficking protein): Z-score -2.31
- PIGV (phosphatidylinositol glycan anchor biosynthesis class V): Z-score -2.34
- DNAAF10 (dynein axonemal assembly factor 10): Z-score -2.36
- TAF13 (TATA-box binding protein associated factor 13): Z-score -2.37
- PIGP (phosphatidylinositol glycan anchor biosynthesis class P): Z-score -2.37
- DCPS (decapping enzyme, scavenger): Z-score -2.4
- TRAPPC2L (trafficking protein particle complex subunit 2L): Z-score -2.42
- HSP90B1 (heat shock protein 90 beta family member 1): Z-score -2.44
- NELFB (negative elongation factor complex member B): Z-score -2.44
- PIGK (phosphatidylinositol glycan anchor biosynthesis class K): Z-score -2.45
- MAFK (MAF bZIP transcription factor K): Z-score -2.51
- CHORDC1 (cysteine and histidine rich domain containing 1): Z-score -2.66
- SSRP1 (structure specific recognition protein 1): Z-score -2.75
- DDX1 (DEAD-box helicase 1): Z-score -2.77
- CCNH (cyclin H): Z-score -2.94
- THOC3 (THO complex subunit 3): Z-score -2.95
- TOP3A (DNA topoisomerase III alpha): Z-score -3.01
- G6PD (glucose-6-phosphate dehydrogenase): Z-score -3.03
- AEBP2 (AE binding protein 2): Z-score -3.08
- DPM1 (dolichyl-phosphate mannosyltransferase subunit 1, catalytic): Z-score -3.1
- HSCB (HscB mitochondrial iron-sulfur cluster cochaperone): Z-score -3.14
- TXN (thioredoxin): Z-score -3.21
- PGAM1 (phosphoglycerate mutase 1): Z-score -3.23
- PCGF1 (polycomb group ring finger 1): Z-score -3.29
- LOC728554 (THO complex subunit 3 pseudogene): Z-score -3.32
- ADAT2 (adenosine deaminase tRNA specific 2): Z-score -3.33
- ANKRD49 (ankyrin repeat domain 49): Z-score -3.39
- MESD (mesoderm development LRP chaperone): Z-score -3.41
- VPS52 (VPS52 subunit of GARP complex): Z-score -3.43
- PIAS1 (protein inhibitor of activated STAT 1): Z-score -3.54
- METTL14 (methyltransferase 14, N6-adenosine-methyltransferase non-catalytic subunit): Z-score -3.58
- ASH2L (ASH2 like, histone lysine methyltransferase complex subunit): Z-score -3.61
- TBCD (tubulin folding cofactor D): Z-score -3.64
- CDC42 (cell division cycle 42): Z-score -3.66
- LY6E (lymphocyte antigen 6 family member E): Z-score -3.91
- COP1 (COP1 E3 ubiquitin ligase): Z-score -3.92
- CTC1 (CST telomere replication complex component 1): Z-score -3.98
- PLSCR1 (phospholipid scramblase 1): Z-score -4.01
- ALDOA (aldolase, fructose-bisphosphate A): Z-score -4.11
- CDAN1 (codanin 1): Z-score -4.16
- DPY30 (dpy-30 histone methyltransferase complex regulatory subunit): Z-score -4.48
- DNLZ (DNL-type zinc finger): Z-score -4.65
- MVD (mevalonate diphosphate decarboxylase): Z-score -4.8
- CMPK1 (cytidine/uridine monophosphate kinase 1): Z-score -5.09
- TEDC1 (tubulin epsilon and delta complex 1): Z-score -5.1
- DHX36 (DEAH-box helicase 36): Z-score -5.14
- DHX29 (DExH-box helicase 29): Z-score -5.31
- XRCC3 (X-ray repair cross complementing 3): Z-score -5.32
- NDOR1 (NADPH dependent diflavin oxidoreductase 1): Z-score -5.67
- PGK1 (phosphoglycerate kinase 1): Z-score -5.89
- DCTN5 (dynactin subunit 5): Z-score -6.04
- SNRNP40 (small nuclear ribonucleoprotein U5 subunit 40): Z-score -6.34
- ASB7 (ankyrin repeat and SOCS box containing 7): Z-score -6.66
- VRK1 (VRK serine/threonine kinase 1): Z-score -6.75
- LSM11 (LSM11, U7 small nuclear RNA associated): Z-score -6.97
- SRRD (SRR1 domain containing): Z-score -7.9
- HEMK2 (HemK methyltransferase 2, ETF1 glutamine and histone H4 lysine): Z-score -7.9
- DAZAP2 (DAZ associated protein 2): Z-score -10.7

Screen: Increased/decreased resistance to virus in A549-ACE2, Virus: SARS-CoV-2 ( isolate BetaCoV/France/ IDF0372/2020) 0.005 MOI
A  secondary CRISPR knockout screen using a custom Cas9-CRISPR KO library (CP1658) was carried out in A549-ACE2 cells overexpressing ACE2 exposed to the SARS-CoV-2 isolate BetaCoV/France/IDF0372/2020.  Secondary screens identified enriched proviral gene hits (positive scores) and depleted antiviral gene hits (negative scores) and validated the genome-wide screens.
Cells: A549-ACE2 (Lung Cancer Cell Line)
Setup: Virus Exposure, 8 Days, Virus: SARS-CoV-2 ( isolate BetaCoV/France/ IDF0372/2020) 0.005 MOI
Phenotype: response to virus
